# BRD-K08205503

Organism: Homo sapiens
Source: Harmonizome dataset LINCS L1000 CMAP Chemical Perturbation Consensus Signatures
Set type: small molecule perturbation
Association: gene-small molecule associations by differential expression of gene following small molecule perturbation
Measurement: gene expression by L1000 assay

Increased expression (309):
GLI2, WASF3, DYNC2H1, MAP2K5, ANK2, BMPR1A, EMP3, ASPA, GLYAT, BPHL, AIPL1, CTAGE9, MCUB, PTPRZ1, DYRK3, INSRR, SYNC, OR12D3, BBS4, SUPV3L1, GPR19, PRPH2, HMGB1, ETNPPL, IDE,
GSTA3, SLC35A3, KIT, SMS, HSD17B14, TTC23, SLC43A3, HEATR1, BAD, KRT84, RALYL, MCC, ETF1, NSUN6, NRL, TMEM87A, RNF122, ECI2, HOXC5, COX8A, MIPEP, KCNE4, TEC, ACOX3, ASCL3,
SHOC2, RGSL1, ABI3BP, CNOT7, NHLH1, CEP250, PEPD, RAB3GAP1, PLSCR4, PSG7, NAV3, MPDZ, GHITM, CENPO, GPM6A, GUCA1B, RGS7, POU3F1, SNTB2, NEK11, IFT88, SPARC, CKAP5, CDKN1B, NMT2,
CCDC9, TPMT, H2BC9, MPPED1, HBB, CALCA, DOK5, HSPA12A, CHST4, PSMD10, DZIP1, NEO1, UBE2I, CALML4, SLC7A8, CNNM2, CLBA1, SIRT6, NME7, TSNAXIP1, SIRT2, GSTM5, MXI1, IL2RG, GMEB1,
NUCB2, BCL7B, IDH3G, KHDRBS1, PARP4, KIF20B, DDB1, CEP76, RCVRN, KLF13, AKT1, GJB1, POLA1, PLCD1, SPART, DPYSL3, MMP2, KDM4B, AFG3L2, TMEM243, NPRL2, PIGN, NOX1, TBKBP1, NKX2-1,
ZDHHC6, GALNS, PRKACB, TCTN2, ARVCF, NHERF4, CYB561D2, ADCYAP1, REC8, PPP6R1, NDP, ZBTB22, CNTLN, EGLN2, PRORP, PINLYP, TNMD, POLR2B, HS3ST3A1, UST, TAS2R14, PMEL, NGF, MFNG, TYRO3,
RASSF1, PIH1D1, CIT, BIN3, PDZK1IP1, FGF2, H1-2, HSPA14, STAG2, SCAND1, GTF3A, MTUS1, OPTN, TNFSF13, OR3A3, CHRM4, AASS, PCNP, IFNA7, C10orf88, MACIR, MINDY3, RBM41, H2AC14, RPL39,
SLC6A13, OR1G1, CLIP3, PCCB, PLOD2, UQCRFS1, SELENBP1, ACAT1, NEDD4L, PNPLA3, FBXL7, RAPSN, ATP10B, VCAM1, GJC1, LPAR3, ATP10A, EIF3K, SMO, CD5, SLC45A2, F8, RALGAPB, SAR1A, ZMPSTE24,
GBF1, ANTXR1, ADPGK, TMX2, CLCN7, MT4, SLC13A3, NOS2, GOLGA6A, SYNE1, OR7A10, NLGN4Y, CTF1, BMP2, DNA2, BICRA, ABHD17A, RUFY3, ACSBG1, BBS9, ELAVL2, CNTNAP2, RASIP1, BLVRB, B3GNT4,
QPCTL, LINC00574, TRIP4, FMO4, RPAP2, ARHGAP12, SOX5, IDH2, TBC1D19, NAT2, CD9, TNPO3, PSG4, ZIC3, TMEM231, TIAM2, CA1, ATG4A, NDUFS3, CDH11, BAHCC1, TCF21, SKP1, MNS1, MAPKAPK2,
MIR9-1HG, KLHDC8A, HAO2, DRC11, NEIL3, PSMD4, ERBB2, DNAAF11, HMGN5, DHX9, AXIN1, MTM1, FOXJ1, KIF5B, TFCP2L1, MSH3, NOX3, BBOX1, EHHADH, SNRNP25, SRR, DCXR, CLEC2B, JAK3, H4C1,
LORICRIN, HPGD, IL13, MED1, SLC27A2, SCN10A, MPPE1, CDK6, PER3, RGS6, HAUS5, FGG, QRICH1, LOX, CDH2, ECE2, MAGOHB, STAT5A, CILK1, SRP14, GALK2, CNGA3, KRT85, HSPB8, UQCC1,
SHOX, PPIP5K2, FLNC, CHRM2, PMP22, NAT1, BCKDHB, ATOSB, NKG7

Decreased expression (392):
PRPF4, TARBP1, APOBEC3B, DENND1A, ADGRE1, MAGEA10, DSE, EIF4ENIF1, EIF2B2, TMEM268, ZNF710, SSX3, ZNF460, MAGEB1, SLC37A1, IL18, APAF1, VIPAS39, FBXW2, MRPS2, DMRT1, GTF3C2, FXYD2, VGLL1, SMAGP,
RPL12, TBC1D2, IQSEC1, BSPRY, PSMB7, BFSP2, ENTR1, STX17, PITPNB, GABRA3, SIRPG, VAX2, SLC5A6, CFAP68, NABP1, DIDO1, YEATS2, NETO2, NOS3, TLR2, GPR183, CNKSR1, TPTE, MLH3, SIK1,
RFK, GVINP1, DENND2D, RDH14, IFNA8, STAMBPL1, KYNU, RAB11FIP2, TMEM156, AREG, TRIM17, SFI1, ACAA1, MAPK11, RABIF, RRM2, GPR4, CBX6, NCOA1, TOR1A, SURF2, NDUFB2-AS1, TKTL1, KRT6A, TMPRSS4,
ZNF84, PPFIA2, WDR33, LRPPRC, FLCN, RALA, SEC14L1P1, UCP1, ETV1, CCT2, PTPN3, UBAP2, PFKL, AHR, TGM2, NKX2-2, MAGEC1, NDUFA8, DUSP22, CCT6A, FLVCR2, FBXW11, ITGB3, PRRC2B, MRPS16,
GBX2, RPL6, MAP7, PIWIL1, IBTK, NR2C2, TANC2, NKX2-8, KCNA4, RAP2C, SH3GLB2, CD300C, SERBP1, SPRY1, HYDIN, NISCH, CEP57, ULBP2, PDCL, ENTPD1, PREB, SPATS2, POLG2, ATF1, LBX1,
TTC9, KCNG1, SSX1, RTCB, EXOSC1, CRNN, RAB21, UBAC1, CD86, CALCR, CAMK2N1, ART3, RGS1, CDK16, DICER1, KRT6B, ST13, FBXL18, ADARB2, DNAJC9, EBI3, GABRG3, CHKA, MAN1A1, MTRR,
CD52, OSGIN2, USP25, ELP1, MAPK13, PDE3B, INAVA, ARIH2, SKP2, POLE3, IL1A, TNPO1, KRT4, OTUD3, PIK3C2B, PCDHB3, AKAP5, DVL3, CASP7, ENPP4, PPM1B, CEP295, ELAPOR1, SAV1, MSX2,
DSC2, CHGB, HCRTR1, KCNK3, CT55, CPA1, RPL35, LDB3, PLA2G1B, COG7, RASA1, SGCA, DNMT3A, ADAMTS8, PPARG, TTC3, FKBP15, POLL, ZNF189, BIRC3, CAV2, AMPD2, EPHA7, ADAM3A, CLPS,
WHRN, EXOSC2, SLC26A1, RPL7, EDF1, UBE2G2, CXCL5, RNASE6, ICOS, MEGF9, SMIM2, TEX13A, THBD, SPIN2A, KCNV1, PPFIBP1, SCAI, PATZ1, AVPR1A, ACVRL1, DDX18, AUNIP, ZNF155, SAMM50, DPEP3,
SLC25A3, CLK4, EIF3D, ATXN2L, TBC1D8, PIK3CG, AOC4P, PVR, SHFL, MIR600HG, PLEK2, SLC9A2, EIF3L, CLIC3, NAP1L1, PPP1R16B, CRYBG2, SLCO3A1, LHX6, TICAM1, ARHGEF9, THOC5, DNAJC24, GIP, NEURL1,
ABCE1, ZNF154, KLF11, RUBCN, LINC00115, AMELX, EXO5, PRPF6, BTG2-DT, VAPB, EDEM1, BICD2, DAZL, CACNG4, RPL17, ARID3A, SPACA1, IL23A, BBIP1, CYCS, TBX5, GUCY1A1, PNMA8A, GIMAP6, GIMAP4,
DBF4B, ZNF276, CACNA1C, DEFA5, FLT4, REG3A, RTCA, WSB2, REXO4, TRAPPC12, ZNF141, CDC20, CERS6, ECPAS, SRSF6, TAB1, PLCG2, PRPF39, IRF5, ZNF200, PNLIP, DROSHA, RMND5B, PTBP3, C5AR1,
ANKRD55, RBM28, CD244, DLGAP1, AGTR2, CSAD, RNF144A, CYTIP, ZNF467, LOC202181, ZFP2, GPR65, TOX, GALR1, CTPS1, CNBP, TBC1D9B, COQ4, IAPP, MCOLN3, CA8, SIRPB1, THAP9-AS1, CSF1R, TARBP2,
CGREF1, PPP1R26, SVIL, CRYBA1, ZFP69B, MAP3K1, SERPINB1, DMP1, OR2H2, LRCH3, HSPA8, LRIT1, RIN3, DPYD, ART1, DUS2, HTR5A, MAGEC2, IPPK, KRT37, GPC4, NUMB, ETS2, CYREN, C1orf56,
NDUFA6, RPL35A, DHRS7, TMEM74B, HAVCR1, MMP7, VCX2, TNFRSF21, SLC2A5, RANBP17, PRIM1, FBXO42, ASTN2, CELA2A, STXBP2, KRT8, CD2AP, VGLL4, KRTAP1-3, ATP13A1, SLCO5A1, SERPINB9, PIGP, MTSS1, AGTPBP1,
SFN, ADSL, CDC42, BTK, CACNA1A, ST3GAL1, ROCK2, HDAC4, DBH, MYH6, MRAP, ZC3H14, CAD, RNASEH1, EGF, CRTAM, SOX14
